cycloheximide 6197 human GSE8597 sample 3059
Homo sapiens, Enrichr library Drug Perturbations from GEO

Study: GSE8597
Set type: genes differentially expressed after treatment with a drug or compound
Resource: http://www.ncbi.nlm.nih.gov/geo/

Up-regulated or higher (320):
ACTG2, ADM, AEN, AGL, AHR, AJUBA, AMD1, ANLN, ANXA6, AP1S3, APOLD1, ARRDC4, ATF1, BCL6, BEX5, C11orf96, C1orf52, C6orf52, CA2, CCDC170, CCN1, CCN2, CCNYL1, CCT6A3P, CDC20,
CDC73, CDKN2AIP, CDKN3, CFAP300, CGN, CHPT1, CHST7, CIART, CLDN1, CLK1, COL4A2, COTL1, COXFA4L3, CRIP1, CRYBG3, CSRP2, CYP1A1, CYSRT1, DDB2, DDX60, DHRS3, DIAPH2, DLGAP5, DLK2, DLX2,
DLX3, DMKN, DMRT2, DNAJB4, DNAJC6, EDN1, EFEMP1, EID2, ELOVL2, ELOVL4, EMC9, EPHA2, ERP27, FAM169A, FAM43A, FBXW10, FGD3, FGF13, FHL2, FIGN, FNDC3B, FOS, FOXC1, FREM2, FRMD3,
FRMD6, FZD5, GADD45B, GBE1, GBP1, GBP2, GDAP1, GPNMB, GPR65, GRHL1, H1-2, H1-6, H2AC11, H2AC13, H2AC7, H2AC8, H2BC10, H2BC11, H2BC17, H2BC4, H2BC5, H2BC7, H2BC9, H3C10, H3C2,
H4C15, H4C4, H4C5, H4C8, HACD1, HCFC2, HEG1, HEY2, HK1, HLF, HMMR, HOOK1, HOXC13, HRAS, HS6ST2, ICAM1, ID1, ID2, ID4, IER5, IGSF5, IL32, IL6, IL6ST, IRF7,
JAZF1, KBTBD8, KCNN4, KIF18A, KIF20A, KLF10, KLF4, KLHL13, KLK11, KMO, KRT4, LAMB1, LCOR, LEAP2, LIF, LIMA1, LIMCH1, LINC00537, LINC00623, LINC01213, LOC100130360, LOC100288320, LOC100289026, LOC100505730, LOC100505794,
LOC100505942, LOC100506098, LOC100506418, LOC100506922, LOC100506979, LOC100507025, LOC100507455, LOC100508342, LOC100510093, LOC100996579, LOC157562, LOC158402, LOC338620, LOC389765, LOC440982, LOC643072, LOC653602, LSMEM1, MACC1, MAFF, MAP3K14, MAP7D1, MATCAP2, MCRIP2, MEAF6,
MIR22HG, MITF, MLLT11, MNAT1, MSRB3, MT1F, MT1X, MT2A, MTLN, MYADM, NCAPG, NCEH1, NFKBIE, NMT1, NR1D2, NRIP1, NUAK2, NUDT16L1, ODC1, OGFRL1, OR7E14P, OTULINL, OVOL1, OVOL2, PAXX,
PCDH8, PDRG1, PEX13, PGM1, PHLDA1, PIERCE1, PKIB, PLA2G4C, PLD6, PLEKHM3, PLS1, PLS3, POF1B, PPIL4, PPM1E, PPM1K, PPP1R10, PREP, PREX1, PRPS1, PSMB9, PSPC1, PTBP2, PWWP3B, QPCT,
RAB33A, RASSF3, RBM18, RBM24, RELB, RFESD, RGCC, RGS22, RHPN2, RLF, RLN2, RND3, RPS19BP1, RSL1D1, RUMY4, S100A8, S100A9, SARNP, SAT1, SCAMP1-AS1, SDC4, SDSL, SERTAD1, SERTAD2, SERTAD4-AS1,
SGPP1, SIRT1, SIRT4, SLC22A4, SLC29A3, SLC2A6, SLC41A2, SLC7A5, SLC9A8, SLITRK6, SNAPC1, SNCAIP-AS3, SNHG11, SNHG15, SNX16, SOCS2-AS1, SOX9, SPAG1, STK17B, STX1A, SULF1, SULT2B1, SYTL4, TAGLN, TAP1,
TCIM, TFPI2, THUMPD2, TIPARP, TJP3, TMEM156, TMEM42, TMEM80, TMPRSS3, TNFAIP3, TNFRSF12A, TNFSF15, TRIM47, TRIT1, TRPC1, TSPAN4, TTC21B, TTYH1, TUBB2B, TXNIP, TYW5, UAP1L1, UBD, UBE2E2, UBE2S,
UBR1, ULBP2, USP43, UTRN, VEGFC, WASHC4, WBP4, WDR43, WHAMM, YAP1, ZBED5-AS1, ZBTB21, ZNF280C, ZNF462, ZNF711, ZNF750, ZNF850, ZNG1F, ZSWIM5, ZSWIM6

Down-regulated or lower (280):
CDKN2B, RUSC1-AS1, GALNT11, AIF1L, C1orf174, RSRP1, SPC25, CHPF2, SUOX, APOD, MEGF9, CSTA, FKTN, BPGM, ZNF879, TM7SF2, AKR1C3, OLMALINC, KRT13, HOMER2, FANCI, ZNF222, NDC1, NTAQ1, ABHD15,
ADAM2, NAA40, PSMG3-AS1, MAGED1, LOC642846, LURAP1L, SYTL5, ENTREP1, DNAJC22, ITGB6, NIPSNAP3A, NCF2, STEAP3, ZWINT, ZNF275, PCDHGA4, TSEN34, ST6GALNAC2, BRI3BP, UBAC1, SMKR1, SPSB1, MCM3, EFHC1, KIAA1191,
WASHC5, MXI1, NETO2, LOC100507625, ULK1, LRP8, SNRPA, FUT8, MALRD1, ZNF823, HENMT1, FKBP9, TYW3, LOC90768, ZNF195, GET1, ROBO1, LOC100134445, ARSG, MIMS2, LGALS3BP, LPCAT1, BLTP2, SFN, STC1,
PCLAF, CTPS2, ATG14, ZDHHC7, UPK1A, ZNF232, TNFRSF21, PAPSS2, AKR1C1, NSDHL, MTIF2, ZNF512, ALDH5A1, RAB9B, APEX1, MRPL16, SDHAP2, SLC25A6, MATN2, SPIN2B, DHRS1, GALNT12, ACAT2, MBD4, AP2M1,
ZNF565, TUBA1C, MME, C8orf82, HCAR3, MSMO1, LINC00621, SEMA5A, SUMF1, BLNK, ARL15, BLM, COMMD9, SGCG, PTDSS1, FAM174A, EVL, TRMT61B, CBS, SFXN2, SBK1, MSRB1, KIAA1143, LMBR1, SQLE,
EEF2K, LOC101926996, DDIT4, BAG3, NOA1, PDLIM1, LOC100506162, RBL2, HERPUD2, UGT1A6, POLR2J2, LYPD3, ZNF394, MORC2, PIR, LIAT1, SCCPDH, SLC7A11, PTGFRN, SSBP4, EOLA2, KIF28P, DHCR7, SCD, TUBA1A,
RABL2A, ZCCHC17, DROSHA, TRMT2B, RNF41, NCAPG2, NRBP2, FAM20B, ERMP1, TUBB, NAGPA, AKR1C2, PPIP5K2, PSD3, AP4M1, PRKX, CPA6, CELSR2, EMB, ST8SIA4, PLEKHH1, EMP2, GLB1, UGT1A10, ZBTB9,
TSHZ1, SCUBE2, TNFAIP8, LOC100288152, CAV1, IRX5, TRIP13, TCF19, FAM114A1, CENPS, AQP11, BEND3, LOC100510649, FANCL, CENPK, TRAK2, ZNF581, PCDHB2, NUDT2, VMP1, DSCAM, LOC100507153, DHFR, CCZ1B, BDH1,
TIMP3, IMPA2, DUBR, XPOT, TUBG1, CCDC83, PLXND1, LOC284379, WIPI1, MBOAT1, SACK1B, ACKR3, IFT70B, TRIM45, DPYSL2, FAM217B, GPR137B, SNAI2, DANCR, RTL8C, INSIG1, TFPI, NR1H2, SALL4, ZNF766,
ZNF514, TIMP2, NQO2, CYBC1, UGT1A8, ZNF114, TNFRSF11B, FADS1, CLCC1, ITGA2, GFRA1, MCM5, LOC729680, ZNF57, DENND11, TUBB4B, CEACAM6, UBL7-DT, MCUB, CSNK1G2, FEN1, TUBB3, CRYZ, HSPA8, PABIR2,
CABLES2, CALCOCO1, TRIB2, IL1R1, PMS2P9, ATP9A, MON1B, ZNF32, TUBA1B, RFX5, PCDHB10, CRTAP, RFC4, DNASE1L1, MTMR4, LOC100288985, CANT1, METTL13, PCDHB16, SLC35C1, SNHG16, PDIA5, ZSCAN16, BRD3OS, LOC100506100,
PCDHB14, ZNF304, EDEM2, AGGF1, ZDHHC6
